Set: CPC015 ASC 24H-oxibendazole-10.0
Species: Homo sapiens
Database: Enrichr library LINCS L1000 Chem Pert
Set type: genes differentially expressed after treatment with a drug or compound
Resource: https://clue.io/

Up-regulated or higher (28):
- CTNNAL1 (catenin alpha like 1)
- CLCNKB (chloride voltage-gated channel Kb)
- ADRA1A (adrenoceptor alpha 1A)
- LDLRAP1 (low density lipoprotein receptor adaptor protein 1)
- PPP2R5D (protein phosphatase 2 regulatory subunit B'delta)
- PSG3 (pregnancy specific beta-1-glycoprotein 3)
- HSPA1A (heat shock protein family A (Hsp70) member 1A)
- CXCR4 (C-X-C motif chemokine receptor 4)
- TAPBPL (TAP binding protein like)
- NQO2 (N-ribosyldihydronicotinamide:quinone dehydrogenase 2)
- MAPKBP1 (mitogen-activated protein kinase binding protein 1)
- KCNF1 (potassium voltage-gated channel modifier subfamily F member 1)
- GAPDH (glyceraldehyde-3-phosphate dehydrogenase)
- CCR1 (C-C motif chemokine receptor 1)
- LPAR2 (lysophosphatidic acid receptor 2)
- HNRNPH2 (heterogeneous nuclear ribonucleoprotein H2)
- NEUROG3 (neurogenin 3)
- PPP1R14B (protein phosphatase 1 regulatory inhibitor subunit 14B)
- LHCGR (luteinizing hormone/choriogonadotropin receptor)
- LIMCH1 (LIM and calponin homology domains 1)
- KCNS1 (potassium voltage-gated channel modifier subfamily S member 1)
- BIN3-IT1 (BIN3 intronic transcript 1)
- CEP104 (centrosomal protein 104)
- ATP6V0A2 (ATPase H+ transporting V0 subunit a2)
- GPATCH8 (G-patch domain containing 8)
- PAFAH1B1 (platelet activating factor acetylhydrolase 1b regulatory subunit 1)
- PMS2P5 (PMS1 homolog 2, mismatch repair system component pseudogene 5)
- OTOF (otoferlin)

Down-regulated or lower (35):
ST3GAL6 ADAM18 ADRB3 RRN3 DCP1A RARB ZNF79 DYNC2LI1 DLEC1 NOP14-AS1 GSTM1 COLGALT2 ARHGEF18 POU5F1P4 NR2F6 NPBWR2 MYL9 ITGB3 CHRNG DHRS2 ADARB1 BLK STIMATE ZNF783 ZNHIT2
ZNF83 ARHGEF2 DENR ZNF821 PNLIPRP2 RETREG2 PMP22 PMPCA CIB2 ZNHIT6
